Set: Bdkrb1 KO mouse GSE31646 sample 2504
Species: Mus musculus
Database: Enrichr library Gene Perturbations from GEO
Study: GSE31646
Set type: genes differentially expressed after knockdown, knockout, mutation or overexpression of the named gene
Resource: http://www.ncbi.nlm.nih.gov/geo/

Up-regulated or higher (309):
1200015M12Rik 1200016E24RIK 3930401B19Rik A130040M12Rik Actg1 Actr3 Adamts5 Adgrg2 Adh1 Adrb3 Agt Aldh1a1 Alox5ap Aplnr Arpc2 Asah1 Atp5f1b Atp5mc3 B3galt2 Bex1 Bmper Brd2 C1qa C1qc C3
C4b C6 Ca3 Calml3 Calml4 Calr Cat Ccl8 Cct5 Cd52 Cd68 Cd74 Cd99 Cdkn2c Cdo1 Ces1d Cfd Ckb Cldn22 Clec7a Clk1 Cltc Col1a1 Col1a2 Col3a1
Creg1 Crip1 Csrp2 Cstb Ctsc Ctss Cuzd1 Cyba Dazap2 Dcn Ddx3x Dek Dnaja4 E430024C06RIK Eef1a1 Eef1b2 Eef1g Efhd2 Egr1 Eif3i Eif4a1 Eif5a Emp3 F13a1 Fads1
Fam13a Fau Fbn1 Fcer1g Fn1 Fstl1 Ftl1 G3bp2 Gde1 Gja1 Glud1 Glul Gm10268 Gm10269 Gm10335 Gm12191 Gm12508 Gm13363 Gm13430 Gm16409 Gm2710 Gm3579 GM3601 Gm4076 Gm5526
Gm5805 Gm6402 Gm6788 Gnai2 Gpnmb Gpx1 Grem2 Gstm5 H2-Aa H2-Eb1 H2-Q7 H2az1 H3f3b Hexb Hmgn2-ps1 Hnrnpa2b1 Hp Hsp90b1 Hspa5 Dap Id1 Ifi27l2a Ifitm3 Ifngr1 Igf1
Igfbp2 Igkv6-23 Iigp1 Irs1 Itgb2 Itm2b Ivns1abp Klhl2 Laptm4a Lcn2 Lgals3 Lgmn Lilrb4a Lipa LOC100044627 LOC100048552 LOC100503055 LOC100503721 LOC100504949 LOC630855 Lpar6 Lum Ly6a Ly6c1 Lyz1
Lyz2 Malat1 Marcks Mbnl1 Mgp Mgst3 Mid1ip1 Mmp12 Mmp7 Morf4l1-ps1 Morf4l2 Mpeg1 Mt3 Mylk Naca Ncoa4-ps Neat1 Nnmt Nptn Nsfl1c Oaz1 Ogn Id3 Pabpn1 Pam
Pdap1 Pdcd4 Pfn1 Pigp Pik3r1 Pld3 Plin2 Plpp3 Pltp Ppib Ppp1cc Prdx1 Prom1 Cap1 Psmc4 Ptges3 Ptma Ptp4a2 Rack1 Rasd1 Rbbp7 Rbm3 Rgs2 Rnaset2b Rnf149
Rpl10 Rpl10a Rpl12 Rpl13 Rpl13a Rpl14 Rpl17-ps10 Rpl17-ps9 Rpl18 Rpl18a Rpl19 Rpl21 Rpl22 Rpl23 Rpl23a Rpl24 Rpl26 Rpl27 Rpl27a Rpl3 Rpl31-ps12 Rpl34 Rpl35 Rpl35a Rpl36
Rpl36al Rpl36a Rpl37a Rpl37rt Rpl38 Rpl39 Rpl41 Rpl6 Rpl7 Rpl7a Rpl8 Rpl9 Rplp0 Rplp1 Rps10 Rps12 Rps13 Rps14 Rps15a Rps16-ps2 Rps17 Rps18 Rps18-ps6 Rps20 Rps21 Rps23
Rps24 Rps26 Rps27a Rps27rt Rps28 Rps29 Rps3 Rps3a1 Rps4x Rps5 Rps6-ps2 Rps6-ps4 Rps7 Rps8 Rps9 Rsrp1 Rtn3 Sat1 Sbsn Scand1 Sdc4 Selenop Serpina1b Serpina3k Serpina3n
Serping1 Sfxn1 Spp1 Sh3bgrl3 Sh3pxd2a Slc27a1 Snhg8 Snrpd2 Snrpe Snx17 Sptssa Srrm2 Srsf5 Stard10 Suclg1 Sult1e1 Sumo2 Tceal9 Tgtp1 Timp2 Tmem147 Tmem176b Tmsb10 Tmsb4x Tubb5
Tyrobp Ucp2 Vdac2 Vmp1 Wfdc17 Xbp1 Ywhae Zfp36l1

Down-regulated or lower (291):
Tma7, Map1lc3a, Mknk2, Tagln, Fgfrl1, Sulf2, Sqstm1, Acta2, Pck1, Lhfpl2, Iglc2, Aco2, Cd164, Hsd3b7, Cmbl, Trarg1, Tmem120a, Pmepa1, Tmem120b, Ctif, Gnai1, Lims2, Emp1, Blcap, Trf,
Nnat, Cryab, G0s2, Pkp2, Synpo2, Slc48a1, Gpx3, Rras, Acadm, Actn4, Gstm2, Agpat2, Anxa1, Ubb-ps, Snx3, Mcfd2, Lep, Mccc1, Capn2, Apoe, Smim19, Pxdn, Jup, Plin4, Acly,
Itih5, Snrk, Fads3, Sfrp5, Ddit4, Sh3glb1, Fxyd1, Aqp1, Hfe, Mgll, Pfkfb3, Ighm, Tpi1, Mest, Gabarapl1, GM20253, Slc25a1, G6pdx, Errfi1, Ctdspl, Aldh1a7, Slc1a5, Tcim, Coro1b, Bcap31,
Mt2, Comt, Taldo1, Fitm2, Pnpla2, Rgcc, 6030422H21Rik, Cox6b1, Rhob, Cox6a1, Gm8225, Akr1a1, Adipor2, Tuba1b, Hbb-b1, Cavin3, Npr3, Gstk1, Ifi27, Uqcrb, Lipe, Cmklr1, H2bc13, Angptl4, Sowahc,
Tns1, Tuba1a, Depp1, Rhoq, LOC100505173, Col4a2, Opn3, AI429363, Cox7a2, Mfge8, Kxd1, Nrg4, Amy1, Serinc3, Dbi, Dynlt1a, Efemp1, Fmo1, Pde3b, Fhl1, Sox17, Acp5, Anxa5, Pygb, Tdrp,
Eno1b, Mfng, Cdsn, Phgdh, Prxl2b, Cd59a, Bkgd, Serpinh1, Cebpd, Gpx4, Chpt1, Hsd11b1, Gpihbp1, Cd1d1, Palmd, Myl6, Acad11, H2ac18, Dpt, Ifrd1, Glrx5, Tmem45b, Atp5f1a, Sparc, Nfkbia,
Htra3, Uqcrc1, Phlda3, Nupr1, Cst3, MARC2, Oxct1, Tgm2, Anxa2, Nckap1, Etfa, Cd151, B2m, Gsn, Emc2, Gpd1, Myo1c, Tmem182, Npc2, Pdk4, Lpin1, Adig, Ormdl3, Fth1, Trp53inp2,
Iglc3, Srebf1, Atp1a2, Selenow, Lbp, Mt1, Tmbim1, Slpi, Aldoa, Serpine1, Ctsd, Phkb, Tmcc3, Ypel5, Col4a1, Serpina3c, Sult1a1, Tkt, Pgd, Fbxo21, 4931408D14Rik, Rbp7, Atosa, Cnih1, Prnp,
Col5a3, Trim14, Lrg1, Fasn, Ptp4a1, Aifm2, Cdc42ep1, Txnip, Syap1, Rbp4, Cd36, Abca8a, Me1, Hadh, Acadl, Selenof, F3, Nudt18, Retnla, Nid1, Ak3, Apol6, Cav1, Bcar3, Dynlrb1,
Tspan4, Adgrf5, Cers2, 5430421B17, Pkig, Sgta, Dgat2, Srp54a, Acaca, Pparg, Steap4, H2bc4, Tpm4, Tns2, Gm6756, Epas1, Sgk1, Por, Timp4, Tsc22d3, Thrsp, Pygl, Gpd2, Prkar2b, Hadhb,
Nucb1, Lgals1, Orm1, Cd81, Plaat3, Sorbs1, Gapdh, Sod3, Myadm, Ppm1m, Gadd45g, Gm16374, Aplp2, Cidec, Reep6, Pdha1, Acss2, Ywhaq, Selenbp1, Aoc3, Dram1, Mmd, Myl9, Rarres2, Capns1,
Iscu, Tecr, Rps2, P4hb, Ldha, Enpep, Nme2, Phldb1, Adipoq, Arrdc3, S100a11, Prelp, Acsl1, Scd1, Mpc1, Tspo
